BRD-K68873215_Phosphodiesterase V Inhibitor II_PC3_24.0_h_10.0_um
Homo sapiens, Harmonizome dataset LINCS L1000 CMAP Signatures of Differentially Expressed Genes for Small Molecules

Set type: small molecule perturbation
Association: gene-small molecule associations by differential expression of gene following small molecule perturbation
Measurement: gene expression by L1000 assay

Increased expression (22):
- AKR1B10 (aldo-keto reductase family 1 member B10)
- THBS2 (thrombospondin 2)
- COLEC12 (collectin subfamily member 12)
- DSP (desmoplakin)
- TFAP2A (transcription factor AP-2 alpha)
- SERPINE1 (serpin family E member 1)
- 1060P11.3
- CAP2 (cyclase associated actin cytoskeleton regulatory protein 2)
- CCDC85B (coiled-coil domain containing 85B)
- NEAT1 (nuclear paraspeckle assembly transcript 1)
- MAOB (monoamine oxidase B)
- EREG (epiregulin)
- PRKAR2B (protein kinase cAMP-dependent type II regulatory subunit beta)
- GREM1 (gremlin 1, DAN family BMP antagonist)
- PCK1 (phosphoenolpyruvate carboxykinase 1)
- ALDOB (aldolase, fructose-bisphosphate B)
- SEL1L3 (SEL1L family member 3)
- CRYBG1 (crystallin beta-gamma domain containing 1)
- EFHD1 (EF-hand domain family member D1)
- SPARCL1 (SPARC like 1)
- ECM1 (extracellular matrix protein 1)
- EMP1 (epithelial membrane protein 1)

Decreased expression (15):
AMD1, ATMIN, BAG3, BNIP3, CRK, FOLR1, H2BC12, MAP2K5, MARCKS, RPS11, SRC, SUB1, TENT5A, UBE2S, YWHAE
